Organism: Homo sapiens
Source: Enrichr library LINCS L1000 Chem Pert
Set type: genes differentially expressed after treatment with a drug or compound
Resource: https://clue.io/

Up-regulated or higher (123):
GTSE1 CLIP1 ASGR2 ADRA2B ASMT COL8A2 LAMP2 CPSF7 CAPN10 NR2F6 CGGBP1 CPNE6 PTPRF ADAM28 CNTN1 RRP8 CEBPD CYSLTR2 BTF3P11 MAIP1 STX1A ATP9A ATP1A1 CEP76 BLOC1S1
ZWINT IL22RA1 ADCY2 ASMTL PNLIPRP2 CD209 ZXDB C11ORF48 DENR ACSBG1 MVB12B COL4A3 CDHR1 TRIM13 ARHGAP33 HEY1 EPHA3 DR1 CHP2 ANP32A CENPI AMT CNPPD1 SLC27A3 PHC1
PMPCA DHX29 AMACR DCAF10 PCDH7 ATP6V0C ITGA4 NPBWR2 BRCA2 ADH5 CROCC APOC4 RARB EPOR ST3GAL6 ASRGL1 APOE ATP2A3 MNAT1 C2CD5 ACACA GREM2 GDI2 CDC40 DRD2
GLP2R FAM149B1 HNRNPH2 PLS1 GULP1 GPX3 DBH CCL25 GRID2 HESX1 CCDC144A FUBP1 KANSL1L BHLHE40 VAV3 AMZ2 PKP3 DLEC1 ACTB ARHGAP35 ASPH UNC93B1 IGF1R POLD4 BLNK
EN1 FBXL12 BUB1 ERLIN1 TCERG1 APEH BID ITGB3 UBQLN2 C11orf71 CYP2W1 CRY2 JUN IFNA2 ZNF407 AURKA SNCA CTF1 ESR1 PMP22 HSD17B11 DYNC2LI1 CTRB2

Down-regulated or lower (49):
ACAA2, ACOX3, AFF1, AGGF1, ALOX5, ANO10, ARL6IP4, BCL2L1, CCNC, CHD5, CNOT4, CPNE6, CPOX, DLGAP4, DMXL2, DTNA, EED, EXO5, EYA2, GP2, GTF2E2, HAVCR1, HSPA1L, HTR3A, HUS1,
IFNGR1, IGFBP3, ILF2, ITCH, ITGA2B, KCND3, KCNJ12, KLHL21, L1CAM, LHCGR, MLEC, NR4A2, NRG1, OR7C1, PRC1, PTMA, RXYLT1, SCRN1, SEC23A, SLC2A6, TGM1, TIAM1, YRDC, ZNF862

Gene list: CPC006 HCT116 6H-BRD-K10705233-40.0
